CPC006 NCIH1836 6H-bi 2536-10.0
Homo sapiens, Enrichr library LINCS L1000 Chem Pert

Set type: genes differentially expressed after treatment with a drug or compound
Resource: https://clue.io/

Up-regulated or higher (101):
- ALG12 (ALG12 alpha-1,6-mannosyltransferase)
- APOE (apolipoprotein E)
- EPOR (erythropoietin receptor)
- KIF15 (kinesin family member 15)
- OGFRL1 (opioid growth factor receptor like 1)
- ITCH (itchy E3 ubiquitin protein ligase)
- PDE6G (phosphodiesterase 6G)
- ODR4 (odr-4 GPCR localization factor homolog)
- EIF2B3 (eukaryotic translation initiation factor 2B subunit gamma)
- ZNHIT2 (zinc finger HIT-type containing 2)
- RASGRP2 (RAS guanyl releasing protein 2)
- MZF1 (myeloid zinc finger 1)
- CCND2 (cyclin D2)
- ZPBP (zona pellucida binding protein)
- ZRSR2 (zinc finger CCCH-type, RNA binding motif and serine/arginine rich 2)
- UBQLN2 (ubiquilin 2)
- C2CD5 (C2 calcium dependent domain containing 5)
- CLDN18 (claudin 18)
- COPZ2 (coat protein complex I subunit zeta 2)
- ADAM11 (ADAM metallopeptidase domain 11)
- BBIP1 (BBSome interacting protein 1)
- CHMP6 (charged multivesicular body protein 6)
- ZYX (zyxin)
- ZNRF4 (zinc and ring finger 4)
- CTSS (cathepsin S)
- AVEN (apoptosis and caspase activation inhibitor)
- BTF3P11 (basic transcription factor 3 pseudogene 11)
- ZNF787 (zinc finger protein 787)
- LDHC (lactate dehydrogenase C)
- MGRN1 (mahogunin ring finger 1)
- ARMC6 (armadillo repeat containing 6)
- PXN (paxillin)
- P4HA2 (prolyl 4-hydroxylase subunit alpha 2)
- TRIB1 (tribbles pseudokinase 1)
- PTCD1 (pentatricopeptide repeat domain 1)
- CACNB2 (calcium voltage-gated channel auxiliary subunit beta 2)
- ZP2 (zona pellucida glycoprotein 2)
- DKK3 (dickkopf Wnt signaling pathway inhibitor 3)
- XK (X-linked Kx blood group antigen, Kell and VPS13A binding protein)
- RAB3GAP2 (RAB3 GTPase activating non-catalytic protein subunit 2)
- AGRN (agrin)
- TCP11L1 (t-complex 11 like 1)
- TCF12 (transcription factor 12)
- B3GALT4 (beta-1,3-galactosyltransferase 4)
- PUS7L (pseudouridine synthase 7 like)
- EI24 (EI24 autophagy associated transmembrane protein)
- PPIA (peptidylprolyl isomerase A)
- ZNHIT6 (zinc finger HIT-type containing 6)
- ZNF783 (zinc finger protein 783)
- ZNF93 (zinc finger protein 93)
- CDC5L (cell division cycle 5 like)
- PPP1CC (protein phosphatase 1 catalytic subunit gamma)
- CYP2R1 (cytochrome P450 family 2 subfamily R member 1)
- DYNLL1 (dynein light chain LC8-type 1)
- POLDIP3 (DNA polymerase delta interacting protein 3)
- ZSCAN16 (zinc finger and SCAN domain containing 16)
- LHCGR (luteinizing hormone/choriogonadotropin receptor)
- ZNHIT1 (zinc finger HIT-type containing 1)
- ASMT (acetylserotonin O-methyltransferase)
- BCL11A (BCL11 transcription factor A)
- TANC2 (tetratricopeptide repeat, ankyrin repeat and coiled-coil containing 2)
- PRPF18 (pre-mRNA processing factor 18)
- GJA3 (gap junction protein alpha 3)
- ITPR1 (inositol 1,4,5-trisphosphate receptor type 1)
- RAB11FIP2 (RAB11 family interacting protein 2)
- GDF10 (growth differentiation factor 10)
- LHFPL6 (LHFPL tetraspan subfamily member 6)
- CD36 (CD36 molecule (CD36 blood group))
- ARPP19 (cAMP regulated phosphoprotein 19)
- CAPG (capping actin protein, gelsolin like)
- CIZ1 (CDKN1A interacting zinc finger protein 1)
- CCDC22 (CCC complex scaffolding subunit CCDC22)
- DAG1 (dystroglycan 1)
- CD4 (CD4 molecule)
- LRP3 (LDL receptor related protein 3)
- P2RY2 (purinergic receptor P2Y2)
- LSM14A (LSM14A mRNA processing body assembly factor)
- NSDHL (NAD(P) dependent 3-beta-hydroxysteroid dehydrogenase NSDHL)
- PPFIBP2 (PPFIB scaffold protein 2)
- ARSD (arylsulfatase D)
- ZNF79 (zinc finger protein 79)
- STK38 (serine/threonine kinase 38)
- HTR5A (5-hydroxytryptamine receptor 5A)
- ATF6 (activating transcription factor 6)
- HEMK1 (HemK methyltransferase 1, mitochondrial release factors N(5)-glutamine)
- ZNHIT3 (zinc finger HIT-type containing 3)
- CYP2C9 (cytochrome P450 family 2 subfamily C member 9)
- ENDOU (endonuclease, poly(U) specific)
- GJB5 (gap junction protein beta 5)
- CLOCK (clock circadian regulator)
- LAPTM5 (lysosomal protein transmembrane 5)
- GLI2 (GLI family zinc finger 2)
- ISYNA1 (inositol-3-phosphate synthase 1)
- ZZEF1 (zinc finger ZZ-type and EF-hand domain containing 1)
- KIAA0509
- ETV2 (ETS variant transcription factor 2)
- SKIC2 (SKI2 subunit of superkiller complex)
- ICOS (inducible T cell costimulator)
- CST6 (cystatin E/M)
- PTPRO (protein tyrosine phosphatase receptor type O)
- ZSCAN12 (zinc finger and SCAN domain containing 12)

Down-regulated or lower (62):
FAM163A, TATDN2, HNRNPH2, NUDT7, ACTA2, CD24, HNF4A, G6PC2, MACF1, RREB1, CCL19, BABAM2, BRF2, CCDC25, BLK, PTPRF, BTC, ABHD2, TARBP1, ARL3, RECK, BMAL1, ATP6V1D, ZMYM2, DNAH17,
PEX1, ADRB3, MYL9, MTCL1, PSMB10, NRIP1, GGA1, PLEKHH3, GNPDA1, AXIN1, IL17RC, CACNA1A, CLN5, ASF1A, ZNF821, EPHB1, DAXX, CCL5, GAPDH, COLGALT2, ACTG1, DMAC2L, IDUA, DNAJC4, JMJD6,
ANKRD2, DNASE1L1, GATA3, CYP2D6, C2CD2, RAB21, PRB1, ESS2, TOP2A, ADRA1A, TCIM, HAVCR1
